Organism: Homo sapiens
Source: Harmonizome dataset Tahoe Therapeutics Tahoe 100M Perturbation Atlas
Set type: drug perturbation
Association: gene-drug perturbation associations by differential expression of gene following drug perturbation
Measurement: gene expression by RNA-seq

Increased expression (100):
HSP90AA1, HSP90B1, MYO1E, NDRG1, LIMCH1, CEMIP, DTNA, PTPRM, IGF1R, PDE10A, KANSL1, FTL, NR3C1, ASCC3, IGFBP3, HSPD1, P4HB, B4GALT5, SVIL, NPEPPS, LAMB3, COL6A3, HNRNPA2B1, ANXA1, MYO5B,
OSBPL10, MBNL1, PTK2, RPL13A, FTH1, MCL1, CNOT2, DSCAM, PLOD2, SMOC1, GSK3B, TRA2A, LOC112694756, PCBP3, EIF1, SPDYA, CPE, BACE2, RPL23, MXD1, DNAJA1, HSPH1, SBF2, CTNNB1, PPP1R15A,
MT2A, RASAL2, TSC22D2, TJP2, TM4SF1, MED13, TRPM7, MMAB, MYO10, NPTN, UBE2H, BZW1, SEMA3C, DUSP10, FMNL2, LAMC2, GLS2, MSN, KTN1, RPS3, MARCHF6, HELZ, RORA, SYNE2, PDLIM5,
AREG, FNDC3B, MAP3K20, RALGAPA1, JAK1, SND1, EIF4A2, SLK, MTUS1, BRD2, HDLBP, MYH9, ITGA5, DUSP5, HIVEP2, TMOD3, PTEN, TJP1, ARHGAP5, PPARD, ANO6, ATOSA, SDK1, AKAP13, PDIA5

Decreased expression (100):
PDE4D S100A9 CD55 RABGEF1 ZBTB20 EZR EXT1 FLNB SEC31A NKD1 TMSB10 AKAP12 FN1 NT5C2 PARP14 EFNA5 PGK1 LRMDA MAML2 ADNP PTMA ROBO2 THSD4 TSHZ2 ASPH
AGO2 UGCG INHBA MAP3K2 ZMYND8 BPTF THBS1 SLC38A2 TBL1X N4BP2L2 IGF2 ANKRD12 TPM4 ZEB1 GPBP1 CAPN2 UBE2E1 MBD5 WSB1 CAMK2D VMP1 BIRC6 KMT2C WDFY2 OASL
SMURF1 ASH1L CYRIB BMPR2 KDM1A CYP1B1 DIDO1 PUM2 IER3 RAI14 BCAS3 ANTXR2 ARHGAP21 KCNK1 PRELID2 EXOC4 MAP7 NEK7 PICALM KIF13B PITPNC1 RBM47 CPEB4 CHD9 ANKIB1
PSD3 NSMCE2 KYNU PLCB1 PARD3 SIPA1L1 CDK6 TNRC6B RNF213 PERP KDM4B NF1 ARHGEF12 DSPP HMGB1 GOLGB1 GNAS MAST4 C6orf132 GULP1 KPNB1 HMGA2 ADAM9 MED13L GPC6

Gene set: Anastrozole_NCI-H2122
Anastrozole perturbation in NCI-H2122 cell line (Tahoe Therapeutics)
